BRD-K51313569_palbociclib_BT20_24_h_1.11_um
Homo sapiens, Harmonizome dataset LINCS L1000 CMAP Signatures of Differentially Expressed Genes for Small Molecules

Set type: small molecule perturbation
Association: gene-small molecule associations by differential expression of gene following small molecule perturbation
Measurement: gene expression by L1000 assay

Increased expression (63):
- SLC12A2 (solute carrier family 12 member 2)
- CLU (clusterin)
- CYP4B1 (cytochrome P450 family 4 subfamily B member 1)
- AKR1C3 (aldo-keto reductase family 1 member C3)
- MVP (major vault protein)
- TSPAN13 (tetraspanin 13)
- LY75 (lymphocyte antigen 75)
- BPGM (bisphosphoglycerate mutase)
- NPY1R (neuropeptide Y receptor Y1)
- CA2 (carbonic anhydrase 2)
- BLVRB (biliverdin reductase B)
- QPRT (quinolinate phosphoribosyltransferase)
- BHLHE41 (basic helix-loop-helix family member e41)
- BCL6 (BCL6 transcription repressor)
- HMOX1 (heme oxygenase 1)
- BST2 (bone marrow stromal cell antigen 2)
- MAGEA3 (MAGE family member A3)
- GSDMB (gasdermin B)
- S100A9 (S100 calcium binding protein A9)
- S100P (S100 calcium binding protein P)
- TFPI (tissue factor pathway inhibitor)
- MXI1 (MAX interactor 1, dimerization protein)
- OBSL1 (obscurin like cytoskeletal adaptor 1)
- MAGED2 (MAGE family member D2)
- SCPEP1 (serine carboxypeptidase 1)
- ZNF91 (zinc finger protein 91)
- MAGED1 (MAGE family member D1)
- PLAC8 (placenta associated 8)
- SLPI (secretory leukocyte peptidase inhibitor)
- LTBP1 (latent transforming growth factor beta binding protein 1)
- S100A8 (S100 calcium binding protein A8)
- LTBP3 (latent transforming growth factor beta binding protein 3)
- FOLR1 (folate receptor alpha)
- HBB (hemoglobin subunit beta)
- DSE (dermatan sulfate epimerase)
- H1-2 (H1.2 linker histone, cluster member)
- PLCB1 (phospholipase C beta 1)
- RESF1 (retroelement silencing factor 1)
- LDLR (low density lipoprotein receptor)
- LCN2 (lipocalin 2)
- TSC22D3 (TSC22 domain family member 3)
- ADIRF (adipogenesis regulatory factor)
- INPP4B (inositol polyphosphate-4-phosphatase type II B)
- SELENOP (selenoprotein P)
- PON2 (paraoxonase 2)
- LXN (latexin)
- TNFSF10 (TNF superfamily member 10)
- SLC11A2 (solute carrier family 11 member 2)
- HBD (hemoglobin subunit delta)
- IGHM (immunoglobulin heavy constant mu)
- ATP2B1 (ATPase plasma membrane Ca2+ transporting 1)
- TCN1 (transcobalamin 1)
- CLIC3 (CLIC family member 3)
- CD59 (CD59 molecule (CD59 blood group))
- CEACAM6 (CEA cell adhesion molecule 6)
- MAGEA6 (MAGE family member A6)
- CFB (complement factor B)
- SELENBP1 (selenium binding protein 1)
- DHRS2 (dehydrogenase/reductase 2)
- 1060P11.3
- DUSP6 (dual specificity phosphatase 6)
- IDS (iduronate 2-sulfatase)
- PPBP (pro-platelet basic protein)

Decreased expression (144):
ACTG2, ANP32B, ANP32E, APOBEC3B, ASF1B, ASPM, ASPN, ATAD2, AURKA, AURKB, AXL, BACE2, BIRC5, BUB1, CALR, CBR3, CCNA2, CCNB1, CCNB2, CCNF, CDC20, CDC25A, CDC45, CDC6, CDCA3,
CDCA4, CDCA8, CDK1, CDK2, CDKN3, CENPA, CENPF, CENPN, CENPU, CEP55, CIT, CKS1B, CXADR, CXCL14, CXCL9, DDAH1, DEGS1, DEK, DHFR, DLGAP5, DTL, ENO1, EPCAM, ESPL1, EXO1,
EZH2, FANCI, FEN1, FOSL1, FOXM1, GAL, GINS2, GNAS, GPNMB, GTSE1, H2AX, H2AZ1, HJURP, HMGB1, HMGB2, HMGN2, HMMR, HNRNPC, IGFBP7, IGL, IRS2, KIF14, KIF15, KIF18B, KIF20A,
KIF23, KIF4A, KPNA2, KRT5, LBR, LMNB2, MAD2L1, MCM10, MCM2, MCM7, MELK, MFAP5, MKI67, MOXD1, MYBL1, MYBL2, MYLK, NCAPG, NCAPG2, NCAPH, NDC80, NEIL3, NEK2, NFIB, NID1,
NSD2, NUSAP1, PBK, PCLAF, PIMREG, PLK1, PLS3, PRC1, PSIP1, PTMA, PTTG1, RACGAP1, RAD51AP1, RFC2, RRM1, RRM2, S100A2, SDC2, SFN, SMC4, SPAG5, SPC25, SPOCK1, STMN1, SULF1,
TACC3, TACSTD2, TK1, TMPO, TMSB15A, TOP2A, TPX2, TRIP13, TRMT5, TROAP, TUBB4B, TUBB6, TYMS, UBE2C, UBE2S, USP1, WSB2, YKT6, ZWINT
